Gene list: SRM
Species: Homo sapiens
Database: Harmonizome dataset CM4AI KOLF21J CRISPRi Gene Perturbation Atlas
Description: spermidine synthase. The polyamines putrescine, spermine, and spermidine are ubiquitous polycationic mediators of cell growth and differentiation. Spermidine synthase is one of four enzymes in the polyamine-biosynthetic pathway and carries out the final step of spermidine biosynthesis. This enzyme catalyzes the conversion of putrescine to spermidine using decarboxylated S-adenosylmethionine as the cofactor. [provided by RefSeq, Jul 2008] (NCBI Entrez Gene Database, 6723)
Set type: gene perturbation
Association: gene-gene perturbation associations by differential expression of gene A following perturbation of gene B
Measurement: gene expression by RNA-seq

Increased expression (210):
MAGEB2 OR5P3 HLF HRH4 VCX2 ZNF503 ADGRE3 IGFL2 IGFL3 PRICKLE4 NDRG1 PIGR PDILT CLDN2 VIT CD300LG OR2A2 SPSB3 ZDHHC19 OR2A25 PRB1 MEP1A TRIM10 FGL2 GLUD2
NOTUM F7 RSPH4A SLC28A2 CD68 CCDC38 PNOC OR5V1 IL2RA PTGFR TAL2 ADAD2 PCDHB6 HGF CNTNAP4 OR2AG1 GJB3 LYVE1 BATF ASB14 SFXN3 ATOH7 THPO LOC124909439 CFAP97D1
H2BC3 KASH5 RTL9 RAB6D H2BC1 VN1R2 CEACAM8 TMPRSS7 CIBAR2 MYMK AKAIN1 LOC128125816 DRC5 EPCIP IL6ST-DT LRRC8C-DT NHERF4 C8orf90 SMIM45 H4C14 TMPRSS3 IQCF1 SMPX GLP2R SEMA3G
UBL4B SH3TC1 TLR6 NHLRC4 SAT1 DMBX1 TACSTD2 C1QTNF9 LSP1 RASAL3 CYLC1 PCP4L1 MSGN1 BEST3 LRRC72 FRK GTF2E1 OOSP1 SPDYC CXCL16 CSNK2A3 TMIGD2 OR10J1 EDN1 LCT
EFCAB3 EHF BTNL9 PTGIR CDHR5 GLT1D1 BRD9 DNAJB13 MAPK11 HEMGN ACSM1 AGR2 ZNF367 NACA2 LRRC46 KCNK4 DCT CLEC4D HUS1B CD27 RGS8 CLEC1A DEFB136 CAPSL TYR
TSPAN13 SLC35F4 POU4F2 NR5A1 CDH17 CGB2 RSPH10B DRD3 DRD2 PDK4 PPP1R14C PPP1R14D SIAH3 SIRPG RIIAD1 LCN1 CHAD SYMPK CDCP2 ASAH2 CD8B CLCNKA FCAR ANXA1 ALLC
SLCO1C1 PF4V1 ZPLD1 ST18 PADI6 CBFA2T3 RAB7B FUT5 ACKR2 ABCA13 PLGLB2 MPP4 RTP4 CHRNA10 FGF7 EPO PODN SOST ASCL3 LPA PPEF2 EXOG MPND FBXW7 CKAP4
CSAG3 FAM240A FAM76A SLC24A1 DTL ENSA TAF4 PPP1R21 HDLBP ATRAID STXBP4 LILRB3 KLHL10 PSORS1C2 CCDC134 TMEM132A SOX2 LACC1 UBN2 SLC4A1AP AGA NPBWR1 MROH9 OSER1 HMBOX1
CCDC157 ZNF33B CIAO3 FBXL7 COQ3 PNMA3 RPSA2 MAN1A1 ZNF785 NAIP

Decreased expression (91):
SPAG5 PKD1L1 ZFP57 OR13A1 ACE CCDC159 TMEM132E ERICH6 IGFL4 ARAP2 TSC22D3 LRRC38 NOD2 TCEAL5 ACADL PRSS36 POPDC2 ATF2 ZC3HAV1L SLC38A10 THRSP HYKK C3orf18 FAM163A SLC2A7
SUPT5H AOAH SLC22A31 DPP9 CLDN16 ARID1A ARSL C10orf105 PLPP1 SMIM17 NPNT POLR3C SLC11A1 BAHCC1 SYCP1 PCDHA13 ARHGDIB USH1G FSHR SVEP1 BTG4 SLC67A1 DHODH ZNF93 ZNF516
B3GNT2 KLHDC8B OPRD1 CCNY TOMM6 SLC38A5 ARID5A XPNPEP1 CYP27A1 SRM CALD1 LAMP1 CIP2A FANK1 BMPR2 KANTR DNAJB1 TRAPPC1 CYP1B1 RIBC2 CD58 DAB1 TMEM236 PRSS27 FAM133A
CYTH1 MACROH2A1 COL5A1 TAB3 GLIS1 PPFIA3 PRPF18 PCNX2 RNF144A PSMD3 C1orf54 IFT88 SPATA13 CMC1 RETSAT ADGRA2
